Tolmetin_NCI-H1792
Homo sapiens, Harmonizome dataset Tahoe Therapeutics Tahoe 100M Perturbation Atlas

Tolmetin perturbation in NCI-H1792 cell line (Tahoe Therapeutics)

Set type: drug perturbation
Association: gene-drug perturbation associations by differential expression of gene following drug perturbation
Measurement: gene expression by RNA-seq

Increased expression (100):
MYH9, FNDC3B, NAMPT, HIF1A, NAV2, SMAD3, PRELID2, MAP4K4, ATP13A3, RUNX1, FAM13A, HSP90AB1, KDM3A, PPFIBP1, ITGB1, GPC6, MSN, HNRNPA1, KLF7, UBA6, TNIP1, FBXL13, DCBLD2, OGA, RPL3,
GPRC5A, HUWE1, UBR5, CTNND1, DYNC1H1, ZNF292, HNRNPA2B1, CEP250, DAB2, AKAP12, KCNMA1, RBMS3, PPP1R15A, PFKP, RICTOR, NBAS, DST, SPRED1, AHR, ADD3, PCBP2, TRIO, SBF2, FAM3C, FHIP1A,
ANXA1, APP, LRRC49, TBC1D5, MYOF, B4GALT5, ASPH, ESYT2, PRRC2C, TXNRD1, RBM33, UBR4, AHNAK, FLNB, PICALM, ZFAND3, NFE2L1, PJA2, SUN1, GPAT3, ZEB1, TMSB4X, PIAS2, ANKRD11, DGKD,
RPS2, OSBPL3, KLC1, CD109, PDIA6, XPO1, SRRM2, CNOT12, PDK3, ACTR3, TPM3, CCNY, KMT2C, USP9X, RAD51B, GIGYF2, CAMK2D, BMAL2, RAB8B, ANGPTL4, HSPA8, IL6ST, ANKRD36, MED13L, KANSL1

Decreased expression (100):
GAPDH, VIM, TMSB10, FTL, LOX, PDE4D, IGFBP3, STC1, CD55, PITPNC1, FTH1, RAB1A, RPLP1, TFPI2, NRG1, GLCCI1, EGR1, FN1, RABGEF1, SERPINE2, IER3, TIMP1, SCD, CXCL8, P4HB,
ARIH1, S100A6, CAMK1D, PTMA, BTG1, ABL2, CYP1B1, ITPR1, CSGALNACT1, ZSWIM6, BASP1, TPT1, PTGS2, ANKRD28, MARCKS, RPL35A, LOC102724023, NDRG1, RPL28, ERO1A, RAB7A, RPS6, HMGA1, RPS19, LMAN1,
RPS21, S100A10, HSP90B1, LDHA, RPS8, NTN4, SOS1, EXT1, MT2A, DDIT3, NHS, ZFP36L1, PNRC1, TMEM165, VRK2, SIPA1L1, HLA-B, RPL34, CA12, TM4SF1, SEC31A, CLMP, RPLP2, RPS24, B2M,
RPL31, ERN1, DPYD, OSMR, TGFB1, DNER, COXFA4L3, AADAC, GFPT2, FOSB, FOS, RNF24, RPS29, LRRFIP1, GLIS3, MYADM, AGAP1, BLZF1, LGALS1, GNB1, FBXO11, OXSR1, GNAS, TMEM263, WSB1
